Organism: Homo sapiens
Source: Enrichr library LINCS L1000 Chem Pert
Set type: genes differentially expressed after treatment with a drug or compound
Resource: https://clue.io/

Up-regulated or higher (62):
- GABBR2 (gamma-aminobutyric acid type B receptor subunit 2)
- ZXDC (ZXD family zinc finger C)
- CD4 (CD4 molecule)
- HNRNPA3 (heterogeneous nuclear ribonucleoprotein A3)
- WASHC3 (WASH complex subunit 3)
- PRAF2 (PRA1 domain family member 2)
- IGHM (immunoglobulin heavy constant mu)
- DNMT1 (DNA methyltransferase 1)
- HSPG2 (heparan sulfate proteoglycan 2)
- ACTL6B (actin like 6B)
- CRYGB (crystallin gamma B)
- PPFIBP2 (PPFIB scaffold protein 2)
- DNAJC6 (DnaJ heat shock protein family (Hsp40) member C6)
- IGF2BP2 (insulin like growth factor 2 mRNA binding protein 2)
- MOCS2 (molybdenum cofactor synthesis 2)
- MAPRE3 (microtubule associated protein RP/EB family member 3)
- ZXDB (zinc finger X-linked duplicated B)
- TCP10L3 (t-complex 10 like 3 (pseudogene))
- CLPX (caseinolytic mitochondrial matrix peptidase chaperone subunit X)
- GCAT (glycine C-acetyltransferase)
- AP3S2 (adaptor related protein complex 3 subunit sigma 2)
- BHMT2 (betaine--homocysteine S-methyltransferase 2)
- DCAF11 (DDB1 and CUL4 associated factor 11)
- SGF29 (SAGA complex associated factor 29)
- ZKSCAN4 (zinc finger with KRAB and SCAN domains 4)
- ZWILCH (zwilch kinetochore protein)
- SHC1 (SHC adaptor protein 1)
- CRYGC (crystallin gamma C)
- AAK1 (AP2 associated kinase 1)
- MFNG (MFNG O-fucosylpeptide 3-beta-N-acetylglucosaminyltransferase)
- TCTN1 (tectonic family member 1)
- EYA2 (EYA transcriptional coactivator and phosphatase 2)
- CD40 (CD40 molecule)
- AKAP13 (A-kinase anchoring protein 13)
- TNK2 (tyrosine kinase non receptor 2)
- ATP6V0A1 (ATPase H+ transporting V0 subunit a1)
- MAP2K2 (mitogen-activated protein kinase kinase 2)
- SFRP1 (secreted frizzled related protein 1)
- CDC14A (cell division cycle 14A)
- SMYD3 (SET and MYND domain containing 3)
- ATAD2 (ATPase family AAA domain containing 2)
- ABR (ABR activator of RhoGEF and GTPase)
- JUN (Jun proto-oncogene, AP-1 transcription factor subunit)
- PTGDR (prostaglandin D2 receptor)
- TAOK2 (TAO kinase 2)
- KCNA2 (potassium voltage-gated channel subfamily A member 2)
- IL16 (interleukin 16)
- ZCCHC24 (zinc finger CCHC-type containing 24)
- PPP1CA (protein phosphatase 1 catalytic subunit alpha)
- CNTNAP2 (contactin associated protein 2)
- KRT4 (keratin 4)
- NR4A3 (nuclear receptor subfamily 4 group A member 3)
- NPDC1 (neural proliferation, differentiation and control 1)
- ATP2A3 (ATPase sarcoplasmic/endoplasmic reticulum Ca2+ transporting 3)
- IMPG1 (interphotoreceptor matrix proteoglycan 1)
- ITGA2B (integrin subunit alpha 2b)
- NRP1 (neuropilin 1)
- APLNR (apelin receptor)
- GRIN1 (glutamate ionotropic receptor NMDA type subunit 1)
- GPD2 (glycerol-3-phosphate dehydrogenase 2)
- CTNNAL1 (catenin alpha like 1)
- B9D2 (B9 domain containing 2)

Down-regulated or lower (31):
- AKR1C1 (aldo-keto reductase family 1 member C1)
- ANKRA2 (ankyrin repeat family A member 2)
- BCR (BCR activator of RhoGEF and GTPase)
- C14orf93 (chromosome 14 open reading frame 93)
- C3 (complement C3)
- C3AR1 (complement C3a receptor 1)
- CALM1 (calmodulin 1)
- CEP85 (centrosomal protein 85)
- CFLAR (CASP8 and FADD like apoptosis regulator)
- CLDN7 (claudin 7)
- COL11A2 (collagen type XI alpha 2 chain)
- DCAF16 (DDB1 and CUL4 associated factor 16)
- DNAH17 (dynein axonemal heavy chain 17)
- DTNA (dystrobrevin alpha)
- EGFR (epidermal growth factor receptor)
- FBXL6 (F-box and leucine rich repeat protein 6)
- FGA (fibrinogen alpha chain)
- FMO2 (flavin containing dimethylaniline monoxygenase 2)
- GABRA4 (gamma-aminobutyric acid type A receptor subunit alpha4)
- HADHB (hydroxyacyl-CoA dehydrogenase trifunctional multienzyme complex subunit beta)
- HAVCR1 (hepatitis A virus cellular receptor 1)
- HNRNPF (heterogeneous nuclear ribonucleoprotein F)
- KXD1 (KxDL motif containing 1)
- MAPKBP1 (mitogen-activated protein kinase binding protein 1)
- NOSIP (nitric oxide synthase interacting protein)
- RFC2 (replication factor C subunit 2)
- SLC19A4P (solute carrier family 19 member 4, pseudogene)
- TARBP1 (tRNA guanosine 2 -O-methyltransferase TARBP1)
- TSPAN4 (tetraspanin 4)
- XBP1 (X-box binding protein 1)
- XPNPEP1 (X-prolyl aminopeptidase 1)

Gene set: CPC004 HA1E 6H-BRD-K37694030 (doxepin hydrochloride)-10.0
